BA-02-RI19_0.01uM
Homo sapiens, Harmonizome dataset NIBR DRUG-seq U2OS MoA Box Gene Expression Profiles

Dose=0.01uM, Sitagliptin, DP-IV) Inhibitors;DPP-IV;Dipeptidyl Peptidase IV (CD26 targeting DPP4 (Novartis, 4369359)

Link: https://pubchem.ncbi.nlm.nih.gov/compound/4369359
Set type: drug perturbation
Association: gene-drug perturbation associations by differential expression of gene following drug perturbation
Measurement: gene expression by RNA-seq

Increased expression (4):
RPS23, KRT18, RPS12, FAU

Decreased expression (1):
- ODF2 (outer dense fiber of sperm tails 2)
